# CPC006 A549 6H-m-3m3fbs-80.0

Organism: Homo sapiens
Source: Enrichr library LINCS L1000 Chem Pert
Set type: genes differentially expressed after treatment with a drug or compound
Resource: https://clue.io/

Up-regulated or higher (32):
ADH5, ARID5A, ASMTL, ASRGL1, ASS1, ATAD2, ATP2B1, AURKA, C2CD5, CASKIN2, CD47, CD81, CDH3, CEP104, CREBBP, CROCC, DNM2, DOCK6, DR1, DRD2, DYNC2LI1, EPOR, FFAR2, HADH, IGHM,
JUN, MAIP1, NQO2, SNCA, ZNF783, ZNHIT2, ZNHIT6

Down-regulated or lower (38):
- ABHD2 (abhydrolase domain containing 2, acylglycerol lipase)
- AGPAT1 (1-acylglycerol-3-phosphate O-acyltransferase 1)
- AHNAK (AHNAK nucleoprotein)
- AMZ2 (archaelysin family metallopeptidase 2)
- ANGPT2 (angiopoietin 2)
- ARMH3 (armadillo like helical domain containing 3)
- ATN1 (atrophin 1)
- ATP2A3 (ATPase sarcoplasmic/endoplasmic reticulum Ca2+ transporting 3)
- BTD (biotinidase)
- CD3E (CD3 epsilon subunit of T-cell receptor complex)
- CLN5 (CLN5 lysosomal BMP synthase)
- CTRB2 (chymotrypsinogen B2)
- DKFZP434A062 (uncharacterized LOC26102)
- DSG2 (desmoglein 2)
- ECPAS (Ecm29 proteasome adaptor and scaffold)
- EHD1 (EH domain containing 1)
- FUBP1 (far upstream element binding protein 1)
- GNL3L (G protein nucleolar 3 like)
- GOLGA2 (golgin A2)
- GPRASP3 (G protein-coupled receptor associated sorting protein family member 3)
- HADHA (hydroxyacyl-CoA dehydrogenase trifunctional multienzyme complex subunit alpha)
- IGFALS (insulin like growth factor binding protein acid labile subunit)
- IL16 (interleukin 16)
- INTS9 (integrator complex subunit 9)
- IPO7 (importin 7)
- KAT7 (lysine acetyltransferase 7)
- KCNH6 (potassium voltage-gated channel subfamily H member 6)
- KIAA0319L (KIAA0319 like)
- KIR3DL1 (killer cell immunoglobulin like receptor, three Ig domains and long cytoplasmic tail 1)
- NCR1 (natural cytotoxicity triggering receptor 1)
- NRG1 (neuregulin 1)
- PNMA2 (PNMA family member 2)
- PPP2R5A (protein phosphatase 2 regulatory subunit B'alpha)
- PRY (PTPN13 like Y-linked)
- PTPN13 (protein tyrosine phosphatase non-receptor type 13)
- RAD9A (RAD9 checkpoint clamp component A)
- TANK (TRAF family member associated NFKB activator)
- TBC1D1 (TBC1 domain family member 1)
